# CPC006 HA1E 6H-BRD-K28907958-11.1

Organism: Homo sapiens
Source: Enrichr library LINCS L1000 Chem Pert
Set type: genes differentially expressed after treatment with a drug or compound
Resource: https://clue.io/

Up-regulated or higher (88):
ABCA1, ADGRE3, ADH5, AGO2, AKR1C3, ALDH18A1, ALDH3A1, ANO1, ANO10, ANP32A, ANXA11, AP2S1, APOE, APOO, APOOL, ARID5B, ARL6IP1, ARMC1, AURKA, BTN2A2, C11orf71, C5, CARMIL1, CCDC59, CCL25,
CCR9, CDC40, CDH3, CDK18, CEP76, CERS4, CHMP4A, CLDN7, CLEC16A, CTF1, DBP, DDX18, DDX31, DERA, DLEC1, DRD2, DYNC2LI1, DYNLL1, EED, FBXL12, FOLH1, FOXC2, GALNS, GGCX, GPNMB,
GYS1, HNF4G, JPT2, KAZN, KIF18B, KIF5B, LAMB4, MNAT1, MRM1, NABP1, NOS3, NOTCH1, NR0B1, NR0B2, PHKB, PMS2P5, POLR1C, PRCP, PRDX3, PTK2B, PTMA, RARB, RBM15B, SH3BP5, SLC26A1,
SMC1A, SNCA, SOS2, SYK, TAF4, TBC1D1, TRIM13, UBE2C, UBQLN2, UBR7, UTP14A, WASHC3, XBP1

Down-regulated or lower (64):
ARHGAP25, HCN2, GOLPH3, HBS1L, ATP2B1, IDH3G, ATP5MJ, CRLF1, CLEC7A, GHITM, ARHGAP33, CD84, HBB, FAM53B, ANXA11, HIRA, DDR1, ACTB, BMAL1, POP4, ACTL8, COX5A, EGFR, CCDC33, EMC8,
CTSS, GTF2A1, ADCY2, STAT5B, CES3, DEGS1, ATP5MG, CRB1, DBR1, BTN3A1, CDC25B, ITGB5, MYL9, AGPAT4, COCH, CTNNA1, ASB1, EIF5A, LSR, CACNB1, PLEKHH3, DRAM1, TFDP1, BRD4, CCL5,
DAXX, GPATCH3, CDKL5, EHMT1, DENR, DEFB1, CALM1, B4GALT7, RPN1, HGF, CD47, SLITRK2, HROB, NENF
